Set: Id1 Mutant Kras Adenocarcinoma GSE108491 1
Species: Homo sapiens
Database: Enrichr library RNAseq Automatic GEO Signatures Human
Study: GSE108491
Set type: genes differentially expressed between conditions of a GEO RNA-seq study

Up-regulated or higher (250):
RPL14, KCTD20, SYNCRIP, ARFRP1, LRRC58, PAGR1, BAG5, IDH2, RAB31, AURKB, TDP1, TNIP1, TIMELESS, CDKN2A, PRR11, NASP, FOSL1, EXT1, PSORS1C1, CHCHD10, KCTD10, CENPF, UTP14A, S100A2, CTD-2369P2.12,
LAMC1, BAIAP2L1, ORC6, FUS, CUEDC1, CRIPT, GDE1, CKAP2L, ZBED1, RP5-994D16.12, PPDPF, LRP11, PTBP1, TCEAL4, ORC1, MAPK1, MCM6, PPM1F, RAB27A, B4GALT7, CLCF1, UBALD2, IFNAR1, TMA16, ABHD4,
ITGA5, MTHFD1L, ZDHHC3, RPL7A, TRIP13, SPRYD3, DHFR, RCE1, SF3A1, CDC20, RAB11FIP1, INSIG1, NCAPH, RPL4, GOLGA1, PEA15, OSER1, POLR2D, TIMCC, KIF23, CALD1, MCM7, CERK, MYLK, MCM5,
POLDIP2, CDCA3, AL928654.7, PKMYT1, NUDT16L2P, CCNB2, CCNB1IP1, SAPCD2, TUBA1C, SEMA3E, TNK2, OXSR1, HDHD5, TM4SF1, NOB1, PNPLA4, RPS6KB1, DICER1, SHCBP1, ZNF544, ZNF331, H4C3, MYO1C, MCM4, TACC1,
CHAF1A, UMPS, STAU1, STAT5B, NAP1L1, GINS2, SLC25A32, MGME1, ZNF37A, DDB2, STN1, LRRC8A, OAF, CDCA4, IARS1, WASHC5, DUXAP9, RPS3, ADGRF1, HJURP, GRPEL2, SBF1, EPB41L1, MED28, ANXA8L1,
FOXL1, MRFAP1, EWSR1, ZNF274, AURKA, DESI1, ZDHHC5, SERINC2, TCOF1, TOMM34, UBE2G2, TROAP, RPSA, GPANK1, RIBC2, UBE2C, TYMS, ANP32B, RPL6, PHF19, SPAG5, FARSB, GEMIN8, DUSP11, ANAPC7,
ENSA, SKA3, RSL1D1, SYK, MKI67, ANP32E, UNC13B, ANXA2, BMAL2, FGF1, RNF185, KRT80, FXYD3, BLOC1S1, JPT2, SRPRA, HNRNPDL, KIF2C, NCAPD2, PHF5A, PARP2, EXOSC2, CNTNAP3, TINAGL1, HNRNPA1,
DAP, NEK6, NOL3, HMOX2, MYCBP, HNMT, CDCA8, NHSL3, TKT, EML4, SAE1, PPP4R1, ANXA8, TOR1AIP1, PAN2, CYB5R3, SERPINE1, HMGB2, RP11-315D16.2, RBMX, AVL9, SMAD3, ZNF551, SF3B2, HAX1,
SEC14L1, DTL, TPX2, TTC4, TPM3, FGFR1, C11orf24, CSTB, SPATA33, ACSL5, TBC1D5, MASTL, SMARCE1, PPP6R1, CKS1B, CDCA5, TIMM13, MYL9, ZNF839, TRIM55, CDC6, ZNF100, MTHFD1, SF3B3, SLC7A11,
GTSE1, SLC37A1, CENPE, CTDSP2, TCN1, MRRF, HNRNPC, CIMIP2A, FERMT2, TRNAU1AP, USP22, ODC1, RNF114, SEPTIN10, BIRC5, BBX, ZDHHC18, MTMR1, TMEM40, CFD, MCM2, ZHX1, RDH11, POLR2C, UGDH

Down-regulated or lower (250):
A1BG, ABCA17P, ACP5, ADAMTS14, ADM, AGXT, ALDH2, ANKRD1, ANKRD33, AP2S1, APOE, ARL2, ARSG, ASB13, ATG12, ATP5MC1, ATP6V1G1, BAMBI, BMP7, BPNT2, BRD3OS, BST2, C19orf81, C1S, C3,
C7orf57, CALB2, CAMTA1, CAMTA2, CARD16, CARD19, CCNP, CD79A, CD82, CDK8, CDKN1A, CEBPB, CFB, CIB1, CKAP4, CKB, CLDN1, CLU, COPZ2, COX14, COXFA4L3, CSF2, CSF3, CST3, CTSB,
CX3CL1, CXCL1, CXCL2, CXCL5, CXorf49, CXorf49B, DDIT3, DEFB103A, DEFB103B, DEPP1, DMAC1, DNAJB5, DPP4, DUSP23, ENO2, EPAS1, FAM174A, FBXO2, FBXW11, FGF13, FKBP1A, FTL, G0S2, GALNT9, GDF11,
GDF15, GEM, GFPT2, GLRX, GNA12, GPX3, GRINA, GRN, GSN, H2AC18, H2BC15, H2BC5, H4C8, HADHB, HEXA, HHIPL2, HK2, HKDC1, HLA-J, HMOX1, HRK, HSD17B1, HSD17B14, HTRA1, ICAM1,
ID2, ID3, IFI27, IFI27L2, IFI35, IFITM10, IFITM3, IGFBP3, IGFBP6, IGFN1, IL17D, IL1B, IL1RN, IL6, INPP1, IQSEC2, ISG15, ISG20, ITPRIP, KCNK15, KRT17, LAPTM4A, LBX2, LCN2, LENG8,
LEPROT, LOX, LOXL2, LRRC37BP1, MAP2, MAP3K8, MAPK8IP2, MARCHF3, MCUB, MESP1, METRNL, MGAT1, MGAT5, MPRIP, MRC2, MRPL58, MT1A, MT1E, MT1F, MT1L, MT1X, MT2A, MTDH, MTHFD2, MYEOV,
NCK2, NEU1, NEURL3, NFKBIZ, NRIP3, NUDCD3, OAS1, OAT, OR7E38P, OSCP1, P4HA2, PADI1, PAEP, PCSK1N, PDLIM4, PEG10, PFN2, PGBD5, PHLDA2, PIGT, PIP5KL1, PLAUR, PLEKHO1, PODXL2, PPP1R14C,
PPP1R3F, PRSS8, PSG1, PSG3, PSG4, PSG5, PSG9, PSMD10, PXDN, RAB42, RBCK1, RCAN1, RHOD, RNASEK, RP11-309L24.4, RPL7L1, RPLP0P2, RRAGA, RRAS, RSAD2, RTL8C, S100A6, SAA1, SAT1, SDC4,
SEC61B, SELENOM, SERPINB11, SGCA, SLC16A2, SLC2A6, SLC35F3, SLC6A8, SLPI, SOD2, SPARC, SPOCK1, SPP1, SRD5A1, SSR4, STAG3L4, STC2, SUSD3, TGFBI, TGM2, TIMP2, TMA7, TMEM250, TMEM38A, TMEM79,
TNF, TNFRSF10B, TPM1, TPRG1L, TRNP1, TRPV3, TXNRD1, UBTD1, UBTD2, UFM1, UPP1, USP10, UXS1, VAMP3, VCAN, VGF, VSTM2L, WFDC2, XAGE1A, XAGE1B, ZC3H12A, ZER1, ZFR2, ZNF302, ZNF428
